# BRD-A00420644_-666_MCF7_6.0_h_10.0_um

Organism: Homo sapiens
Source: Harmonizome dataset LINCS L1000 CMAP Signatures of Differentially Expressed Genes for Small Molecules
Set type: small molecule perturbation
Association: gene-small molecule associations by differential expression of gene following small molecule perturbation
Measurement: gene expression by L1000 assay

Increased expression (51):
- IGKC (immunoglobulin kappa constant)
- TRBC1 (T cell receptor beta constant 1)
- MCOLN1 (mucolipin TRP cation channel 1)
- CCN1 (cellular communication network factor 1)
- CHAC1 (ChaC glutathione specific gamma-glutamylcyclotransferase 1)
- DDIT3 (DNA damage inducible transcript 3)
- GPNMB (glycoprotein nmb)
- MGLL (monoglyceride lipase)
- PLAU (plasminogen activator, urokinase)
- CYP1B1 (cytochrome P450 family 1 subfamily B member 1)
- DNAJC6 (DnaJ heat shock protein family (Hsp40) member C6)
- FGF13 (fibroblast growth factor 13)
- DUSP6 (dual specificity phosphatase 6)
- MAP1LC3B (microtubule associated protein 1 light chain 3 beta)
- ACP5 (acid phosphatase 5, tartrate resistant)
- TCTA (T cell leukemia translocation altered)
- DUSP5 (dual specificity phosphatase 5)
- CTSB (cathepsin B)
- GADD45A (growth arrest and DNA damage inducible alpha)
- CXCL12 (C-X-C motif chemokine ligand 12)
- TGFBI (transforming growth factor beta induced)
- ATF3 (activating transcription factor 3)
- INHBA (inhibin subunit beta A)
- DEFB1 (defensin beta 1)
- GDF15 (growth differentiation factor 15)
- SPRED2 (sprouty related EVH1 domain containing 2)
- BTG1 (BTG anti-proliferation factor 1)
- FMO3 (flavin containing dimethylaniline monoxygenase 3)
- CXCL8 (C-X-C motif chemokine ligand 8)
- TNFAIP3 (TNF alpha induced protein 3)
- JUN (Jun proto-oncogene, AP-1 transcription factor subunit)
- PHLDA2 (pleckstrin homology like domain family A member 2)
- HLA-DQA1 (major histocompatibility complex, class II, DQ alpha 1)
- DDX3Y (DEAD-box helicase 3 Y-linked)
- STK17A (serine/threonine kinase 17a)
- GLIPR1 (GLI pathogenesis related 1)
- KLF6 (KLF transcription factor 6)
- DUSP4 (dual specificity phosphatase 4)
- HERPUD1 (homocysteine inducible ER protein with ubiquitin like domain 1)
- RPS4Y1 (ribosomal protein S4 Y-linked 1)
- CLIC5 (CLIC family member 5)
- GPR137B (G protein-coupled receptor 137B)
- IGKV1-5 (immunoglobulin kappa variable 1-5)
- HMOX1 (heme oxygenase 1)
- TUBB2A (tubulin beta 2A class IIa)
- 1060P11.3
- FOSL1 (FOS like 1, AP-1 transcription factor subunit)
- EIF2S3 (eukaryotic translation initiation factor 2 subunit gamma)
- CDKN1A (cyclin dependent kinase inhibitor 1A)
- KDM5D (lysine demethylase 5D)
- EIF1AY (eukaryotic translation initiation factor 1A Y-linked)

Decreased expression (60):
- SCGB1D2 (secretoglobin family 1D member 2)
- MYOF (myoferlin)
- SPDEF (SAM pointed domain containing ETS transcription factor)
- ERBB4 (erb-b2 receptor tyrosine kinase 4)
- PEG3 (paternally expressed 3)
- ID4 (inhibitor of DNA binding 4)
- FCGBP (Fc gamma binding protein)
- HPGD (15-hydroxyprostaglandin dehydrogenase)
- TTC39A (tetratricopeptide repeat domain 39A)
- DLK1 (delta like non-canonical Notch ligand 1)
- PLEKHM1 (pleckstrin homology and RUN domain containing M1)
- IL1RN (interleukin 1 receptor antagonist)
- COL3A1 (collagen type III alpha 1 chain)
- CNPY3 (canopy FGF signaling regulator 3)
- SERPINA1 (serpin family A member 1)
- CA12 (carbonic anhydrase 12)
- PADI2 (peptidyl arginine deiminase 2)
- KRT15 (keratin 15)
- SFRP1 (secreted frizzled related protein 1)
- FBP1 (fructose-bisphosphatase 1)
- AHCYL1 (adenosylhomocysteinase like 1)
- CEACAM1 (CEA cell adhesion molecule 1)
- NAV2 (neuron navigator 2)
- TFF3 (trefoil factor 3)
- VNN1 (vanin 1)
- LAMC1 (laminin subunit gamma 1)
- PEG10 (paternally expressed 10)
- SULT1C2 (sulfotransferase family 1C member 2)
- EFEMP1 (EGF-like fibulin extracellular matrix protein 1)
- GSTM3 (glutathione S-transferase mu 3)
- CX3CR1 (C-X3-C motif chemokine receptor 1)
- MYBPC1 (myosin binding protein C1)
- HERC5 (HECT and RLD domain containing E3 ubiquitin protein ligase 5)
- DPT (dermatopontin)
- CD200 (CD200 molecule)
- PRKCD (protein kinase C delta)
- MLPH (melanophilin)
- PAM (peptidylglycine alpha-amidating monooxygenase)
- CBX1 (chromobox 1)
- GALNT10 (polypeptide N-acetylgalactosaminyltransferase 10)
- MEIS2 (Meis homeobox 2)
- GBP1 (guanylate binding protein 1)
- SCGB2A2 (secretoglobin family 2A member 2)
- NFATC3 (nuclear factor of activated T cells 3)
- SERPINA3 (serpin family A member 3)
- TMC5 (transmembrane channel like 5)
- MANSC1 (MANSC domain containing 1)
- ABCD3 (ATP binding cassette subfamily D member 3)
- ITM2A (integral membrane protein 2A)
- CEACAM6 (CEA cell adhesion molecule 6)
- CILP (cartilage intermediate layer protein)
- SNX7 (sorting nexin 7)
- DPYD (dihydropyrimidine dehydrogenase)
- IFI44L (interferon induced protein 44 like)
- ISG15 (ISG15 ubiquitin like modifier)
- COL1A2 (collagen type I alpha 2 chain)
- IFIT1 (interferon induced protein with tetratricopeptide repeats 1)
- TCN1 (transcobalamin 1)
- IGFBP4 (insulin like growth factor binding protein 4)
- TGFBR3 (transforming growth factor beta receptor 3)
